Monocrotaline_NCI-H23
Homo sapiens, Harmonizome dataset Tahoe Therapeutics Tahoe 100M Perturbation Atlas

Monocrotaline perturbation in NCI-H23 cell line (Tahoe Therapeutics)

Set type: drug perturbation
Association: gene-drug perturbation associations by differential expression of gene following drug perturbation
Measurement: gene expression by RNA-seq

Increased expression (100):
- HSP90AB1 (heat shock protein 90 alpha family class B member 1)
- PABPC1 (poly(A) binding protein cytoplasmic 1)
- HSP90B1 (heat shock protein 90 beta family member 1)
- TOP2A (DNA topoisomerase II alpha)
- NPM1 (nucleophosmin 1)
- HSPA5 (heat shock protein family A (Hsp70) member 5)
- TXNRD1 (thioredoxin reductase 1)
- OGA (O-GlcNAcase)
- RPS12 (ribosomal protein S12)
- YBX1 (Y-box binding protein 1)
- NAP1L1 (nucleosome assembly protein 1 like 1)
- PCBP2 (poly(rC) binding protein 2)
- SMC4 (structural maintenance of chromosomes 4)
- ZCCHC7 (zinc finger CCHC-type containing 7)
- RTN4 (reticulon 4)
- PHIP (PHIP subunit of CUL4-Ring ligase complex)
- COPA (coat protein complex I subunit alpha)
- RPL37A (ribosomal protein L37a)
- XPO1 (exportin 1)
- RPLP0 (ribosomal protein lateral stalk subunit P0)
- RPS3 (ribosomal protein S3)
- GNAI3 (G protein subunit alpha i3)
- TRIO (trio Rho guanine nucleotide exchange factor)
- ARL6IP1 (ARL6 interacting reticulophagy regulator 1)
- RPL37 (ribosomal protein L37)
- GFPT1 (glutamine--fructose-6-phosphate transaminase 1)
- CEP192 (centrosomal protein 192)
- CSDE1 (cold shock domain containing E1)
- RPS8 (ribosomal protein S8)
- MARCHF4 (membrane associated ring-CH-type finger 4)
- BBX (BBX high mobility group box domain containing)
- RRM2 (ribonucleotide reductase regulatory subunit M2)
- RPL12 (ribosomal protein L12)
- RPL23 (ribosomal protein L23)
- GOLGA4 (golgin A4)
- RBM25 (RNA binding motif protein 25)
- PNN (pinin, desmosome associated protein)
- RPLP1 (ribosomal protein lateral stalk subunit P1)
- GARS1 (glycyl-tRNA synthetase 1)
- KHDC4 (KH domain containing 4, pre-mRNA splicing factor)
- KTN1 (kinectin 1)
- SFPQ (splicing factor proline and glutamine rich)
- LDHB (lactate dehydrogenase B)
- EIF1 (eukaryotic translation initiation factor 1)
- TPX2 (TPX2 microtubule nucleation factor)
- SNRNP200 (small nuclear ribonucleoprotein U5 subunit 200)
- RPL5 (ribosomal protein L5)
- CENPF (centromere protein F)
- SET (SET nuclear proto-oncogene)
- DLGAP5 (DLG associated protein 5)
- MORF4L2 (mortality factor 4 like 2)
- KMT2E (lysine methyltransferase 2E (inactive))
- PDIA6 (protein disulfide isomerase family A member 6)
- TPM3 (tropomyosin 3)
- RPS4X (ribosomal protein S4 X-linked)
- SRP54 (signal recognition particle 54)
- RPL26 (ribosomal protein L26)
- DIAPH3 (diaphanous related formin 3)
- ADAM17 (ADAM metallopeptidase domain 17)
- RPS18 (ribosomal protein S18)
- VIM (vimentin)
- NUFIP2 (nuclear FMR1 interacting protein 2)
- NCAPG2 (non-SMC condensin II complex subunit G2)
- ZNF292 (zinc finger protein 292)
- RB1CC1 (RB1 inducible coiled-coil 1)
- PPME1 (protein phosphatase methylesterase 1)
- SEPTIN7 (septin 7)
- HNRNPA1 (heterogeneous nuclear ribonucleoprotein A1)
- RSRC2 (arginine and serine rich coiled-coil 2)
- PREPL (prolyl endopeptidase like)
- MIS18BP1 (MIS18 binding protein 1)
- PPP1R12A (protein phosphatase 1 regulatory subunit 12A)
- SPAG9 (sperm associated antigen 9)
- FXR1 (FMR1 autosomal homolog 1)
- PPP3R1 (protein phosphatase 3 regulatory subunit B, alpha)
- RACK1 (receptor for activated C kinase 1)
- HNRNPA2B1 (heterogeneous nuclear ribonucleoprotein A2/B1)
- NCAPD2 (non-SMC condensin I complex subunit D2)
- PPFIA1 (PPFI scaffold protein A1)
- ANLN (anillin, actin binding protein)
- COG5 (component of oligomeric golgi complex 5)
- AKAP9 (A-kinase anchoring protein 9)
- PGK1 (phosphoglycerate kinase 1)
- CAMTA1 (calmodulin binding transcription activator 1)
- CAMKMT (calmodulin-lysine N-methyltransferase)
- EIF2AK3 (eukaryotic translation initiation factor 2 alpha kinase 3)
- RLF (RLF zinc finger)
- NUSAP1 (nucleolar and spindle associated protein 1)
- HSPA9 (heat shock protein family A (Hsp70) member 9)
- DNAJC5 (DnaJ heat shock protein family (Hsp40) member C5)
- EEF2 (eukaryotic translation elongation factor 2)
- ESYT2 (extended synaptotagmin 2)
- TAF1D (TATA-box binding protein associated factor, RNA polymerase I subunit D)
- CALM2 (calmodulin 2)
- BUB1 (BUB1 mitotic checkpoint serine/threonine kinase)
- POLR2B (RNA polymerase II subunit B)
- GPSM2 (G protein signaling modulator 2)
- RNMT (RNA guanine-7 methyltransferase)
- IQGAP3 (IQ motif containing GTPase activating protein 3)
- NDC80 (NDC80 kinetochore complex component)

Decreased expression (100):
- AKAP12 (A-kinase anchoring protein 12)
- GAPDH (glyceraldehyde-3-phosphate dehydrogenase)
- ITPR2 (inositol 1,4,5-trisphosphate receptor type 2)
- THSD4 (thrombospondin type 1 domain containing 4)
- GRAMD1B (GRAM domain containing 1B)
- OSMR (oncostatin M receptor)
- TANC2 (tetratricopeptide repeat, ankyrin repeat and coiled-coil containing 2)
- YBX3 (Y-box binding protein 3)
- PDE4D (phosphodiesterase 4D)
- MTHFD1L (methylenetetrahydrofolate dehydrogenase (NADP+ dependent) 1 like)
- PDE10A (phosphodiesterase 10A)
- SCD (stearoyl-CoA desaturase)
- HLA-B (major histocompatibility complex, class I, B)
- PHLDB2 (pleckstrin homology like domain family B member 2)
- PITPNC1 (phosphatidylinositol transfer protein cytoplasmic 1)
- NCOA7 (nuclear receptor coactivator 7)
- IFI6 (interferon alpha inducible protein 6)
- HMGA2 (high mobility group AT-hook 2)
- IGF1R (insulin like growth factor 1 receptor)
- RIMS2 (regulating synaptic membrane exocytosis 2)
- ACTG1 (actin gamma 1)
- SEMA3C (semaphorin 3C)
- PARP14 (poly(ADP-ribose) polymerase family member 14)
- BASP1 (brain abundant membrane attached signal protein 1)
- VCL (vinculin)
- ITGA2 (integrin subunit alpha 2)
- DOCK5 (dedicator of cytokinesis 5)
- TPM4 (tropomyosin 4)
- AFF3 (ALF transcription elongation factor 3)
- CSGALNACT1 (chondroitin sulfate N-acetylgalactosaminyltransferase 1)
- ERRFI1 (ERBB receptor feedback inhibitor 1)
- TM4SF1 (transmembrane 4 L six family member 1)
- ERO1A (endoplasmic reticulum oxidoreductase 1 alpha)
- CDK17 (cyclin dependent kinase 17)
- STC1 (stanniocalcin 1)
- TFPI (tissue factor pathway inhibitor)
- EIF4G3 (eukaryotic translation initiation factor 4 gamma 3)
- EML4 (EMAP like 4)
- RYR3 (ryanodine receptor 3)
- SHANK2 (SH3 and multiple ankyrin repeat domains 2)
- MCL1 (MCL1 apoptosis regulator, BCL2 family member)
- FNDC3B (fibronectin type III domain containing 3B)
- CUX1 (cut like homeobox 1)
- RNF213 (ring finger protein 213)
- EGR1 (early growth response 1)
- WWTR1 (WW domain containing transcription regulator 1)
- TMSB10 (thymosin beta 10)
- PRH1 (proline rich protein HaeIII subfamily 1)
- CDCP1 (CUB domain containing protein 1)
- EGFR (epidermal growth factor receptor)
- FMNL2 (formin like 2)
- DENND5B (DENN domain containing 5B)
- SLC2A3 (solute carrier family 2 member 3)
- EIF2AK2 (eukaryotic translation initiation factor 2 alpha kinase 2)
- SMURF2 (SMAD specific E3 ubiquitin protein ligase 2)
- PYGL (glycogen phosphorylase L)
- EXT1 (exostosin glycosyltransferase 1)
- ITSN1 (intersectin 1)
- NF1 (neurofibromin 1)
- CAVIN1 (caveolae associated protein 1)
- IMMP2L (inner mitochondrial membrane peptidase subunit 2)
- ASAP1 (ArfGAP with SH3 domain, ankyrin repeat and PH domain 1)
- RASSF8 (Ras association domain family member 8)
- POTEF (POTE ankyrin domain family member F)
- IER3 (immediate early response 3)
- LOXL2 (lysyl oxidase like 2)
- GNB1 (G protein subunit beta 1)
- ATXN1 (ataxin 1)
- EPAS1 (endothelial PAS domain protein 1)
- ATG7 (autophagy related 7)
- LATS2 (large tumor suppressor kinase 2)
- CACNA2D1 (calcium voltage-gated channel auxiliary subunit alpha2delta 1)
- SVIL (supervillin)
- ETV6 (ETS variant transcription factor 6)
- ERC1 (ELKS/RAB6-interacting/CAST family member 1)
- PMEPA1 (prostate transmembrane protein, androgen induced 1)
- SSH2 (slingshot protein phosphatase 2)
- PTK2 (protein tyrosine kinase 2)
- CCND1 (cyclin D1)
- BPTF (bromodomain PHD finger transcription factor)
- PNPT1 (polyribonucleotide nucleotidyltransferase 1)
- NHS (NHS actin remodeling regulator)
- DNAH14 (dynein axonemal heavy chain 14)
- ATP2B1 (ATPase plasma membrane Ca2+ transporting 1)
- PDLIM5 (PDZ and LIM domain 5)
- MAP3K20 (mitogen-activated protein kinase kinase kinase 20)
- ZMYND8 (zinc finger MYND-type containing 8)
- PHF14 (PHD finger protein 14)
- IL6ST (interleukin 6 cytokine family signal transducer)
- MMP12 (matrix metallopeptidase 12)
- BMP5 (bone morphogenetic protein 5)
- KLF6 (KLF transcription factor 6)
- COL5A2 (collagen type V alpha 2 chain)
- IGF2 (insulin like growth factor 2)
- LOC102724023 (glutamine amidotransferase class 1 domain containing 3B)
- AHNAK (AHNAK nucleoprotein)
- CLIP1 (CAP-Gly domain containing linker protein 1)
- YWHAB (tyrosine 3-monooxygenase/tryptophan 5-monooxygenase activation protein beta)
- VMP1 (vacuole membrane protein 1)
- ELL2 (elongation factor for RNA polymerase II 2)
